Organism: Homo sapiens
Source: Enrichr library LINCS L1000 Chem Pert
Set type: genes differentially expressed after treatment with a drug or compound
Resource: https://clue.io/

Up-regulated or higher (56):
ELF5, PID1, RAD50, PRCP, CCND1, ATXN10, LAP3, HAVCR1, DMWD, EPOR, PRKCI, ALG8, UBQLN2, UTP14A, PGAM1, ALG12, CEP76, DTNA, NPRL3, WSB1, VEGFA, SOS2, HLF, DGCR11, HNF4G,
PLCE1, HOMER2, FOXC2, AK2, IGHM, MPZL1, CYP51A1, CCL25, DTL, CPD, ARID5B, UBE2C, NR0B1, ARIH1, ZNF768, ADSL, ZRSR2, C5, PTK2B, NR0B2, PAX4, CCND2, HEMK1, HSP90B1, TAF1A,
BMP10, C11orf71, CEP104, ZP2, DICER1, PAX8

Down-regulated or lower (52):
ABCD1, ABLIM1, ADCY2, ADGRB3, ADO, AGBL2, AMDHD2, APPBP2, ARHGAP33, ASGR2, ATF7IP, ATP7A, BABAM2, BCAT1, BRCA2, BRF1, CAPNS1, CAPRIN1, CASKIN2, COG4, COG7, COL4A6, COPB2, CPNE1, CPNE6,
CPSF1, CSH1, CXCR3, CYRIA, CYTL1, DEPDC5, DHRS2, DHRS9, DNTTIP2, EVA1B, FGFR2, HADHB, HBB, HCN2, HLA-DMA, LINC00574, NGRN, NOP14-AS1, PDLIM1, POP4, RFX5, SCAND1, STAT5B, STX1A, SUGCT,
TBP, ZNF862

Gene list: CPC006 A375 6H-BRD-K25737009-40.0
